# Homochlorcyclizine

Organism: Homo sapiens
Source: Enrichr library LINCS L1000 Chem Pert Consensus Sigs
Set type: genes differentially expressed after treatment with a drug or compound
Resource: https://maayanlab.cloud/sigcom-lincs/#/Download

Up-regulated or higher (247):
TBC1D4, SNRPB, ACAT2, GBP1, PFN2, BTN3A2, ITFG1, EHBP1, COL4A3, PDZK1IP1, GJA1, CBX7, CAPG, NMU, CST3, CHI3L2, TTC3, RNF167, ANXA6, GOLGA8A, CHI3L1, TRMT5, EIF4B, IL32, HERC2,
MYO5C, L1CAM, SFRP1, BEX3, COL6A2, GREM1, CPE, MYH10, SNX5, RNASET2, CYBA, MLPH, SIK1, SGK1, RARRES2, STEAP1, PSAP, G0S2, SESN1, RHOBTB3, CSRP1, CHD9, NUSAP1, LUM, KAZN,
HPGD, AKAP12, CXCL6, BCL11A, ACTN1, PLAT, C3, PCLAF, RAD23B, SLC38A2, CDC20, G6PD, GALNT12, IRS2, GPX1, COL6A1, PBX1, M6PR, ACADVL, MAVS, LYZ, CCNG1, USP7, HLA-B, CAV2,
TYRP1, CAMK2N1, HIPK1, AR, PNRC1, AKT3, PIGB, LTB, APOBEC3B, TMEM158, NRP1, PMEL, IL13RA2, ALDH1A1, CLEC11A, TGM2, GPATCH8, WSB2, SOD2, QPCT, GULP1, MPC1, CD40, HLA-C, ALDH2,
PPP1CC, CD52, RGCC, FKBP1A, MMP12, PDZRN3, PCNA, MYBL1, JCHAIN, HHEX, INSM1, CCNB1, STUB1, MAP3K5, CHGB, SLC23A2, FADS2, MTMR1, TRIB2, STC1, TNFAIP2, EHF, GINS1, TSPAN8, PRPF4,
TFPI2, IRS1, DCT, CXCL1, CADPS2, ABHD17A, ENO2, MS4A3, SPG11, LTF, KYNU, SOX9, ITGB1BP1, GANAB, FADS1, GPX3, LY75, CD22, ADAMDEC1, PTTG1, FIS1, JAK1, MPO, CDKN2C, PRKACB,
CHPT1, TMEM230, FXYD2, VEGFC, SEMA3C, SRC, GNAS, HPCAL1, ELANE, SCD, TPCN1, PCP4, KCNJ16, ABHD6, HMGB2, ARMCX1, SRPRA, PLOD2, TBX3, SLC25A11, MAP7, MMP7, AURKB, CNN3, NUCKS1,
HLA-F, LCN2, ZBTB20, PSMB9, HACD1, ARMCX2, S100A7, DCUN1D4, FOXN3, SLC6A14, RARRES1, MMP11, LONP2, IL6, NEBL, APMAP, PDE8B, SMAD1, PTPRM, AHCYL1, FASN, BMP4, FARP1, CD200, ADGRE5,
TFF1, KRT18, CANX, TNIP1, IGFBP4, MYCL, OLFM4, ARNT2, CA2, CITED2, S100A8, PRKD3, CXCL8, PDIA3, ADH1B, DNAJA3, DUOX2, RRM2, FBLN1, SERPINF1, CTSK, CEBPB, PAN2, ROBO1, UGP2,
SRSF1, RUFY3, GNA11, IDH3B, TOP2A, CXCL9, LXN, APPL2, MTHFD1, ECHDC2, MSH2, MNDA, CFB, ZNF185, ANXA3, TFRC, BEX4, GPC3, ASPH, CXCL12, PCGF2, STAT1

Down-regulated or lower (248):
RNASE1 SLC22A1 XAF1 SPP1 CASP2 PTPRZ1 GPM6A NUDT9 DYRK3 RCAN2 DCLK1 TREM1 TPPP3 CNOT4 FGF13 E2F3 LSM5 RPS4Y1 LY6E DEPP1 TLR4 STIMATE KCNJ15 MYLK IFI6
AP3S1 EFNA1 CYP1A1 IFI27 FKBP11 AHNAK2 MAP1A COL2A1 RSAD2 TNFSF10 ACAT1 ERG KIAA0040 EIF5B PPP2R2B THBS1 SFTPC IL6R VWF CALCA AQP1 RPS27L TIMM17B IFIT1 LYPLA1
ZCCHC10 EVI2A C4BPA TAGLN MFAP3L SFTPA2 AQP3 EIF4E2 SYNM HMOX1 CD9 ENTPD3 MLLT11 ISG15 HTRA1 GOLIM4 GRWD1 E2F2 CALB1 PID1 WIF1 CSRP2 IFIT3 ANO1 ZNF586
SNX10 GPR88 SGCB CAVIN3 CHD1L PTPRN2 HERC5 PTHLH MAST2 SYBU EPHA3 BAG3 TXNDC9 HSPB8 PUDP NELL2 TANK LIMK2 BPGM ANKRD11 MATN2 EREG SFN SCRG1 NAT1
CXCL14 NRIP3 PLLP ADH5 SLC11A1 PUF60 TSPAN3 PCDH17 PELI1 SSB CD93 TNNI1 CD320 OAS2 AIM2 KRT6A RAPGEF5 PQBP1 RBM34 CYP1B1 WWP2 CLEC3B RCBTB2 TRIM36 SLC30A1
BPIFA1 ADIRF DNAJC6 APBB2 LPL GNLY ATF3 NEFM HIP1 HPSE OASL SPOCK1 NOTCH1 SERPINB2 UTP11 OAS1 SFTPB MCTP1 CD163 HLA-DRA BCAT1 CTSZ KRT14 MT1X MAFB
SLA S100A14 TUBB2A DSG3 ELMO1 PLEKHB1 CYP2J2 HAL RESF1 FABP5 C3AR1 NCDN TAC1 PRDX4 PCOLCE2 TLR2 SDC4 PENK IKZF1 ZNF134 AUTS2 SOD1 OLFML2B ZIC1 RTP4
CANT1 SLC12A2 MFNG MYL1 TIMM22 MT1G MX2 TAF1D PCTP PPIG TACSTD2 NINJ2 F2RL1 MYCN IRX5 ADGRE1 SPRR3 TBCE COL17A1 BTK SELENOW RP2 HSPA6 TGFA ACSL5
HABP2 CCDC88C BCAM HOXC6 RAMP1 CKM EGR1 FEM1C PDZD2 IL1RN BCL3 AGPAT5 PAPSS1 PIEZO2 EMP1 CTH GAPDH EPHB3 ABCC5 STAB1 KRAS KCTD12 DAPK1 KRT5 MX1
PRODH EIF1AY RTN1 TSPAN7 HMGN3 CLU SIRT3 CYTIP ACAN TNNT1 S100A10 IFIT2 RIT1 HDC LIMS1 ICAM2 FGFR3 HOPX TGFBR3 RBX1 DMD ARHGDIB ELK3
